furosemide-4503
Homo sapiens, Harmonizome dataset CMAP Signatures of Differentially Expressed Genes for Small Molecules

Set type: small molecule perturbation
Association: gene-small molecule associations by differential expression of gene following small molecule perturbation
Measurement: gene expression by microarray

Increased expression (98):
CCDC170 KCNK5 ESR1 ACRV1 CALD1 STRN3 KCNN1 HFE H1-3 CLEC3B SRSF6 WSB1 PAPPA CCL18 MIOS PRTN3 GNL3L NPY MMP16 ANGPTL2 SUZ12P1 CDKAL1 GADD45B SPTBN1 LRRC37A3
FOXO4 STAB2 CRTC1 AKAP8L ZFPM2 ELOVL2 ETV1 ICA1 SMG6 THSD4 MSL3 CD68 SLC1A7 APAF1 RPLP2 ANP32A-IT1 DIAPH2 ZNF771 PTPRJ ANKH MIR9-1HG GRIK5 DLC1 KDR PRKACG
CACFD1 SPTBN5 TET3 OR1G1 SEMG2 CLEC4E GHRHR THNSL1 GRM7 MYEF2 GLB1L MED18 RPL35A PKP4 MINDY1 ING1 ZBED4 SLC15A1 ZNF652 TUT4 NLE1 PGAP4 NOS1 BMP7 SNAP25
HPX MMP10 SAYSD1 FGFR2 APPBP2 TEX14 RAP1GAP SLC3A1 IFT122 CASP2 FGF23 SPHK2 STK24 VPS37A DCTN1 UCP1 RCN3 ICOSLG AMN ATF7IP ATPAF2 RNF125 RAD51B

Decreased expression (98):
NALF1, MAP3K14, FAM110B, VARS1, BBC3, NPHS2, GPRIN2, PLEKHS1, IRF2BP1, GPR19, NFKBIL1, SYNGR3, CD82, LSM14B, CHRNA10, CLN6, RNF122, GAL3ST4, TRAPPC14, KCNMB4, CYP2J2, ENTPD3, USP20, MMRN2, ACADS,
ST6GALNAC2, LYRM9, GDPD3, ZNF76, MAP3K20, LRP1, RPL13P5, SLC46A3, CYP1A1, DAGLA, CCDC106, CBX8, GPATCH3, SMARCB1, NHERF1, ABHD8, HNRNPA3P1, FSTL3, MICOS10P1, MICAL3, ERO1B, YJU2B, FRMD1, TBXAS1, POLL,
RIBC2, B3GNT4, SEC61A2, CENPT, ZNF408, AHDC1, RTL10, NID2, PLXNB3, CDK5RAP2, DMTN, TMEM132A, PTPRS, CDC42EP1, KLHL36, SDC3, SLC4A3, PLD3, DBNDD1, CD70, PLA2G1B, CISH, STARD5, XYLT2, SMARCD3,
SMAD7, CCNO, PMPCA, POM121, GRTP1, DGKD, SH3TC1, SUN2, BFSP1, MAGEH1, GUCY1B2, LIN7B, ANXA2P1, HDAC11, EGF, CIDEC, ERN2, SMO, AADAC, ZNF428, H1-0, CEBPA, OGDH
